Organism: Homo sapiens
Source: CM4AI KOLF21J CRISPRi Gene Perturbation Atlas, Harmonizome

Up-regulated genes (231):
PTPN9, GABRR1, NFXL1, ITGB2, LONRF3, NT5C1A, GMNC, FYB1, STRA8, ADAM33, ACSF2, TNNI2, USP8, LY86, ECM1, GIPC3, XCL1, SPATA9, VSTM1, TRIM74, TIGD3, RHOXF2, CCR1, C5orf46, MYF5,
HAS1, INPP4A, RSPH10B, SIGLEC7, GPD1, ZNF98, NR1H4, NFKB1, OR1L8, GOLGA6B, ABCC9, KHDC3L, TTC9B, CCN3, TAS2R13, ANAPC7, RXRG, PNOC, MKRN2OS, RASSF7, SEPTIN12, LIMS4, AMFR, GRAP, ZBTB32,
ARAF, EDN3, S100Z, HTR3E, VAT1L, MARS2, SLC15A4, AMDHD1, IRX5, TGM7, PRR14L, KLRC1, UBR5, TMOD2, UPK3B, GTSF1, OR2AT4, ACKR1, GPR52, PSAPL1, CDK20, LHX2, CLXN, MMP11, TCP10L,
MYBL2, ACTR3C, PPP1R14C, TDO2, TSC1, PDXP, ASCL4, SMCO2, ACSBG2, PLEK2, ZNF703, LRFN4, SLITRK1, EIF2S3B, PTK6, GAS2L2, CHMP2A, CLEC4E, ZACN, IFIT1B, TZMP1, SEMA3F, APBB1IP, HDHD3, CMTM5,
GFRA4, SCPPPQ1, LMX1B, SLC35E1, ITGAD, NACA2, LTO1, NYAP2, C22orf31, FAM90A26, KCTD19, CCK, SNAI2, KIAA0232, TEX13C, HEY2, PAX7, RAPH1, JCHAIN, APOF, CACNB1, IGFL4, SHISAL1, LTA, RTN4RL1,
METTL1, DSG3, CSNK2A2IP, GIMAP7, EBF2, UPF2, BHMT2, GSTT2B, OR2AJ1, DIRAS2, GPC1, C1GALT1, TMEM114, PLEKHA3, UROC1, FGD2, DCLRE1A, RNF25, COX7B2, HKDC1, ANKRD30B, WIF1, NUTM2F, MSLN, PCDHA2,
KCNE1, GJB1, ABTB3, TMPRSS12, NIPAL4, ZBTB16, IRS4, CHRDL2, LOC107986837, CDC6, MOBP, PMP2, LARP4, SPDYE9, PRELP, ICAM5, OR14A2, GALR2, PDE6C, PCDHA8, TMED10, SLC46A2, TSPAN1, PCDHB7, AKNAD1,
CHI3L2, KATNA1, DCT, DPYSL3, ZNF680, ST6GALNAC1, NUGGC, ADGRE1, PDIA2, ACE2, SMIM47, NFYC, PRKD1, PKD1L1, ODAM, ATXN7, MARK3, H1-6, LRP11, SH3GLB2, ST18, LYL1, EXOSC5, RP1, COPZ1,
UBE2I, CD300LF, GPR132, CEP89, ADGRG1, BTBD16, GCGR, OIT3, WDR38, CALN1, SKOR1, EFCC1, PREPL, ZNF831, HK3, UGT2B7, PIR, TEX101, TNFSF10, POU3F2, KCNT1, EPGN, C1orf146, GDAP2, CADM2,
SLC5A1, PLEKHS1, MYL10, CHRM4, MB, GTPBP6

Silenced gene: SPHK1
